butacaine-6225
Homo sapiens, Harmonizome dataset CMAP Signatures of Differentially Expressed Genes for Small Molecules

Set type: small molecule perturbation
Association: gene-small molecule associations by differential expression of gene following small molecule perturbation
Measurement: gene expression by microarray

Increased expression (99):
- ACSM5 (acyl-CoA synthetase medium chain family member 5)
- ADAM23 (ADAM metallopeptidase domain 23)
- ADGRE5 (adhesion G protein-coupled receptor E5)
- AGPAT2 (1-acylglycerol-3-phosphate O-acyltransferase 2)
- AKR1C1 (aldo-keto reductase family 1 member C1)
- ALOX12P2 (arachidonate 12-lipoxygenase pseudogene 2)
- ASTN2 (astrotactin 2)
- ATAD5 (ATPase family AAA domain containing 5)
- ATP7A (ATPase copper transporting alpha)
- BCL11A (BCL11 transcription factor A)
- CCRL2 (C-C motif chemokine receptor like 2)
- CDC25A (cell division cycle 25A)
- CEACAM5 (CEA cell adhesion molecule 5)
- CFAP410 (cilia and flagella associated protein 410)
- CIRSR (corepressor of RBPJ and splicing regulator)
- CLUHP3 (CLUH pseudogene 3)
- CREBZF (CREB/ATF bZIP transcription factor)
- CYP2D6 (cytochrome P450 family 2 subfamily D member 6 (gene/pseudogene))
- CYP2R1 (cytochrome P450 family 2 subfamily R member 1)
- DGCR8 (DGCR8 microprocessor complex subunit)
- DIO2 (iodothyronine deiodinase 2)
- DSCAM (DS cell adhesion molecule)
- EFEMP2 (EGF-like fibulin extracellular matrix protein 2)
- EPHA2 (EPH receptor A2)
- F3 (coagulation factor III, tissue factor)
- GATA4 (GATA binding protein 4)
- GMPR (guanosine monophosphate reductase)
- GPR153 (G protein-coupled receptor 153)
- GPR176 (G protein-coupled receptor 176)
- GSTA3 (glutathione S-transferase alpha 3)
- H2AC14 (H2A clustered histone 14)
- HNF1B (HNF1 homeobox B)
- HOMER3 (homer scaffold protein 3)
- ID4 (inhibitor of DNA binding 4)
- IFNA14 (interferon alpha 14)
- KCND3 (potassium voltage-gated channel subfamily D member 3)
- KMO (kynurenine 3-monooxygenase)
- KRT19P2 (keratin 19 pseudogene 2)
- LAT2 (linker for activation of T cells family member 2)
- LILRB2 (leukocyte immunoglobulin like receptor B2)
- LRRC41 (leucine rich repeat containing 41)
- LUZP1 (leucine zipper protein 1)
- MAFB (MAF bZIP transcription factor B)
- MAGOH2P (mago homolog 2, pseudogene)
- MAL (mal, T cell differentiation protein (MAL blood group))
- MED14 (mediator complex subunit 14)
- MICALL1 (MICAL like 1)
- MINK1 (misshapen like kinase 1)
- MPPE1 (metallophosphoesterase 1)
- MTHFR (methylenetetrahydrofolate reductase)
- NKAIN1 (sodium/potassium transporting ATPase interacting 1)
- NPTX1 (neuronal pentraxin 1)
- NRGN (neurogranin)
- OGFR (opioid growth factor receptor)
- PBXIP1 (PBX homeobox interacting protein 1)
- PDE4DIP (phosphodiesterase 4D interacting protein)
- PGP (phosphoglycolate phosphatase)
- PHC3 (polyhomeotic homolog 3)
- PLCH1 (phospholipase C eta 1)
- POLL (DNA polymerase lambda)
- PPIA (peptidylprolyl isomerase A)
- PRDX2 (peroxiredoxin 2)
- PTGER3 (prostaglandin E receptor 3)
- PYCR3 (pyrroline-5-carboxylate reductase 3)
- RAB11FIP3 (RAB11 family interacting protein 3)
- RARG (retinoic acid receptor gamma)
- RGS10 (regulator of G protein signaling 10)
- RNASEL (ribonuclease L)
- ROCK2 (Rho associated coiled-coil containing protein kinase 2)
- RPS3A (ribosomal protein S3A)
- RUFY3 (RUN and FYVE domain containing 3)
- SCG2 (secretogranin II)
- SERHL2 (serine hydrolase like 2)
- SLC19A1 (solute carrier family 19 member 1)
- SLC4A4 (solute carrier family 4 member 4)
- SP100 (SP100 nuclear body protein)
- SPAG8 (sperm associated antigen 8)
- ST20 (suppressor of tumorigenicity 20)
- STYK1 (STY kinase 1)
- SUGP1 (SURP and G-patch domain containing 1)
- SUPT7L (SPT7 like, STAGA complex subunit gamma)
- SYNGR1 (synaptogyrin 1)
- TAP2 (transporter 2, ATP binding cassette subfamily B member)
- TICAM1 (TIR domain containing adaptor molecule 1)
- TMEM63A (transmembrane protein 63A)
- TUBGCP5 (tubulin gamma complex component 5)
- UBE3A (ubiquitin protein ligase E3A)
- UBXN1 (UBX domain protein 1)
- ULBP2 (UL16 binding protein 2)
- VARS1 (valyl-tRNA synthetase 1)
- VIPR2 (vasoactive intestinal peptide receptor 2)
- VPS54 (VPS54 subunit of GARP complex)
- WDR1 (WD repeat domain 1)
- WIPI2 (WD repeat domain, phosphoinositide interacting 2)
- ZBED4 (zinc finger BED-type containing 4)
- ZER1 (zyg-11 related cell cycle regulator)
- ZNF224 (zinc finger protein 224)
- ZNF446 (zinc finger protein 446)
- ZSCAN32 (zinc finger and SCAN domain containing 32)

Decreased expression (97):
- ABCC4 (ATP binding cassette subfamily C member 4 (PEL blood group))
- ABHD18 (abhydrolase domain containing 18)
- AKR1C3 (aldo-keto reductase family 1 member C3)
- AKTIP (AKT interacting protein)
- ATG2B (autophagy related 2B)
- B3GNT2 (UDP-GlcNAc:betaGal beta-1,3-N-acetylglucosaminyltransferase 2)
- BTF3P11 (basic transcription factor 3 pseudogene 11)
- C10orf88 (chromosome 10 open reading frame 88)
- CAMTA2 (calmodulin binding transcription activator 2)
- CASP3 (caspase 3)
- CBX4 (chromobox 4)
- CBX7 (chromobox 7)
- CCDC85C (coiled-coil domain containing 85C)
- CCNJ (cyclin J)
- CFD (complement factor D)
- CLSTN1 (calsyntenin 1)
- COPS7B (COP9 signalosome subunit 7B)
- DAPP1 (dual adaptor of phosphotyrosine and 3-phosphoinositides 1)
- DEAF1 (DEAF1 transcription factor)
- DGCR11 (DiGeorge syndrome critical region gene 11)
- DOCK1 (dedicator of cytokinesis 1)
- EAF2 (ELL associated factor 2)
- EIF5A2 (eukaryotic translation initiation factor 5A2)
- EPB41L5 (erythrocyte membrane protein band 4.1 like 5)
- EXOC2 (exocyst complex component 2)
- FAM53B (family with sequence similarity 53 member B)
- FERRY3 (FERRY endosomal RAB5 effector complex subunit 3)
- FKBP10 (FKBP prolyl isomerase 10)
- FPGS (folylpolyglutamate synthase)
- GLI3 (GLI family zinc finger 3)
- GMEB1 (glucocorticoid modulatory element binding protein 1)
- GPATCH2 (G-patch domain containing 2)
- H2AC17 (H2A clustered histone 17)
- HIRIP3 (HIRA interacting protein 3)
- HLA-DRB1 (major histocompatibility complex, class II, DR beta 1)
- IFT81 (intraflagellar transport 81)
- ITPRID2 (ITPR interacting domain containing 2)
- JUNB (JunB proto-oncogene, AP-1 transcription factor subunit)
- KDM5C (lysine demethylase 5C)
- KIAA0894
- KIF3B (kinesin family member 3B)
- KIFC1 (kinesin family member C1)
- KMT5A (lysine methyltransferase 5A)
- LEMD3 (LEM domain containing 3)
- LMNB1 (lamin B1)
- LRP5L (LDL receptor related protein 5 like (pseudogene))
- MAPK12 (mitogen-activated protein kinase 12)
- MED15 (mediator complex subunit 15)
- MFSD12 (major facilitator superfamily domain containing 12)
- MNS1 (meiosis specific nuclear structural 1)
- MOCS3 (molybdenum cofactor synthesis 3)
- MRPL2 (mitochondrial ribosomal protein L2)
- MXI1 (MAX interactor 1, dimerization protein)
- MYBBP1A (MYB binding protein 1a)
- NCAM2 (neural cell adhesion molecule 2)
- OCEL1 (occludin/ELL domain containing 1)
- OLFML3 (olfactomedin like 3)
- PIGH (phosphatidylinositol glycan anchor biosynthesis class H)
- PIP5K1A (phosphatidylinositol-4-phosphate 5-kinase type 1 alpha)
- PLD3 (phospholipase D family member 3)
- PTDSS2 (phosphatidylserine synthase 2)
- RAD54L2 (RAD54 like 2)
- RBM23 (RNA binding motif protein 23)
- RNF126P1 (ring finger protein 126 pseudogene 1)
- RTL10 (retrotransposon Gag like 10)
- SCAMP5 (secretory carrier membrane protein 5)
- SCML1 (Scm polycomb group protein like 1)
- SCML2 (Scm polycomb group protein like 2)
- SECISBP2 (SECIS binding protein 2)
- SH2D4A (SH2 domain containing 4A)
- SLC27A5 (solute carrier family 27 member 5)
- SLC46A3 (solute carrier family 46 member 3)
- SMARCAL1 (SNF2 related chromatin remodeling annealing helicase 1)
- SNORA21 (small nucleolar RNA, H/ACA box 21)
- STAG3L4 (STAG3 cohesin complex component like 4 (pseudogene))
- THOP1 (thimet oligopeptidase 1)
- TLE5 (TLE family member 5, transcriptional modulator)
- TMEM134 (transmembrane protein 134)
- TMEM177 (transmembrane protein 177)
- TNFSF13 (TNF superfamily member 13)
- TNKS2 (tankyrase 2)
- TPST2 (tyrosylprotein sulfotransferase 2)
- TRAIP (TRAF interacting protein)
- TRIM45 (tripartite motif containing 45)
- TRMT2A (tRNA methyltransferase 2A)
- TUBA3C (tubulin alpha 3c)
- UBXN6 (UBX domain protein 6)
- URB2 (URB2 ribosome biogenesis homolog)
- USP18 (ubiquitin specific peptidase 18)
- USP36 (ubiquitin specific peptidase 36)
- ZFTA (zinc finger translocation associated)
- ZNF254 (zinc finger protein 254)
- ZNF276 (zinc finger protein 276)
- ZNF408 (zinc finger protein 408)
- ZNF623 (zinc finger protein 623)
- ZNF675 (zinc finger protein 675)
- ZSCAN5A (zinc finger and SCAN domain containing 5A)
